Organism: Homo sapiens
Source: BioGRID ORCS
Library: Avana (CRISPRn, knockout, Cas9)
Format: Pool, negative selection
Genes scored: 17670
Analysis: CERES
Hit criterion: Score.2 (FDR) < 0.05
Study: Meyers RM (2017), PMID 29083409

Hits (1859):
SMU1 PSMA6 PSMA1 RAN EIF2S1 PSMA3 SNRPD1 CCT3 GINS2 RPL37 PSMD14 POLR2L YARS1 PSMD7 PHF5A RUVBL1 YRDC ATP6V1B2 KPNB1 ETF1 RPS20 INTS11 SNRPF PSMA2 SARS1
ATP6V0C RPL12 PSMB4 CDC45 PSMB3 WEE1 POLR3A POLR2E RPL11 SNRNP200 PPWD1 CDC123 POLR2B MAK16 RRM2 PRPF19 PSMA5 POLR2I NUDT21 CLTC SF3A1 RPL7 RUVBL2 RPS13 TUBB
PAFAH1B1 LSM2 PFDN2 AARS1 VCP POLR1C ATP6V1F PRPF8 MYC COPB2 CHAF1B INTS9 U2AF1 ALG11 SRSF2 DYNLRB1 RPS11 DBR1 SNRPB SS18L2 SPC24 VPS25 CDK7 GGPS1 CDC16
ANKLE2 RPL4 SFPQ SF3B3 RBM8A PSMA4 MED30 PDRG1 POLR3H CHEK1 KARS1 ESPL1 CDCA8 DTYMK DONSON TBC1D3C RPA1 POLR2A UTP4 COPA XAB2 RPA2 SEC13 RABGGTB HSPA9
TXNL4A RPS16 CDK1 BUB3 RNGTT UBTF POLR3B CDC5L PRPF31 MASTL PPP2R1A MTBP SF3A2 ATP1A1 SNU13 KIF11 PRPF38A COPB1 PUF60 TRPM7 LUC7L3 AURKB NACA SBDS ATP6V1G1
PSMA7 ANAPC11 RBM22 LRR1 TARS1 NARS1 EIF2B3 SNRPD2 RPS17 DDB1 ATP6V1A DNAJC17 HNRNPK UTP15 DHDDS COPG1 BIRC5 PCNA RPL24 PSMB2 PRMT1 KIF18A MED8 TRAPPC3 RRM1
CHMP6 RPL18 RPLP0 PRC1 METTL16 MED11 RSL24D1 RPS6 POLR2D EFTUD2 RBM14 EIF3A GUK1 POLD3 RPL14 NUTF2 DTL SAE1 ABCE1 TFRC FARSB CNOT3 TIMELESS PPP1R12A DPAGT1
WBP11 RFC2 ELL ALDOA FBL NEDD1 FAU NUF2 RPL23 DUT ADSL GPN2 POLR1A SNRPA1 WDR18 NIP7 NEDD8 SF3B4 PRELID1 COPS5 RPL27 CDC23 SRP54 RPL17 SEC61A1
RPS9 CSE1L WDR43 CENPN EEF2 POLR2G PMPCA RPL9 UBL5 LSM7 ZMAT2 DDX49 RPS29 EIF3I RACK1 LTO1 BRF2 POLE TOP2A SF1 RPLP2 SDE2 ELOB SNW1 TRMT112
MTREX ECT2 BUD31 RPL10A MTOR OSGEP RPL18A NSF ISCU PLK1 GINS1 EIF3G GPN1 RPL5 DYNC1H1 PSMD6 XPO1 DNM2 PELP1 CHD4 DHX15 ANAPC2 TPX2 POLR2K NCBP1
SNRPE RPS8 AIRIM POP5 NOP58 RPAP1 RPA3 YJU2 CCT4 GTF2B PPP2CA SPC25 RPL8 MED9 TSR1 RPS15A POLR2J DHX37 CDC20 RCC1 EIF4A3 RPL32 NCBP2 NUP43 SOD1
USP5 COPS3 ATP6V0B PPP6C TANGO6 PSMD13 POLR2C CNIH4 CLNS1A PSMC1 RPL3 CWC22 CDC7 ARCN1 PGD SNRPG NOL9 CAPZB RPL35 PWP2 RACGAP1 PSMB6 CPSF1 TXN DDX56
RNPC3 DDX10 ACTL6A NDC80 NAPA SMC2 WDR82 LSM6 BUB1B EIF4A1 SRSF3 CARS1 HAUS5 PRPF6 EIF1AD ECD QARS1 BUD23 ANAPC4 SNAP23 TNPO3 RPL31 RABGGTA MCM5 GSPT1
TUBGCP2 URB1 CDC27 GNL2 MIS18A YKT6 AP2S1 RPAIN TRNT1 GRB2 TRAPPC1 PRELID3B IARS1 NUP133 PCBP2 ATP2A2 NCAPG PSMB7 BRD4 NUP85 NOP2 PSMG4 CTDP1 SACM1L PCBP1
PTPN23 RPS18 INTS3 ARIH1 CHAF1A CCT2 VHL TCP1 RPL13 TUT1 AP2M1 CIAO3 TONSL DDX54 TTC27 RAD9A PSMD4 NAA50 HARS1 SPOUT1 SASS6 RPF2 CTPS1 DHX8 RPP21
U2AF2 SSU72 IPO13 HEATR1 MMS22L EIF3CL WDR74 SF3B5 PKMYT1 COPZ1 PRIM1 POLR3K ERH TAF1C VPS28 CFAP298 FOXD4 URI1 TRAPPC8 HAUS1 CKAP5 ZPR1 NOC3L MCM4 HMGCS1
GEMIN5 NOL10 CENPW SAP30BP NUP205 PSMD1 RPL7A PSMC3 SBNO1 SLC39A7 GPN3 TBC1D3H PABPC1 ISY1 SRSF7 IMP4 DDX55 RAE1 NIFK WARS1 VPS41 RPL19 WDR7 DYNC1I2 POLE2
CCND1 SNAPC1 SLC7A6OS POLR1B SUPT6H ARL2 EIF3B RFC3 IMP3 RPS19 EIF5 EIF2B2 POLD1 ATP6V1E1 TRAPPC4 GMPS PSMB1 COPE POLR2H CHMP2A RBM25 MED1 TMSB10 WDR5 MCM2
DDX41 SUPT5H MFAP1 CCT8 HYOU1 SNRNP35 SNAPC5 PSMC6 RPS28 RSL1D1 RRP12 CPSF2 HNRNPC HDAC3 EXOSC8 H3C15 SNRNP70 LONP1 MED22 SF3B1 NPLOC4 DARS1 PPIE DDX47 RAB10
RRS1 CENPK PCID2 RPS24 NUP93 AQR PRPF38B MED4 CHERP TSPYL5 NRF1 NUS1 SLU7 INTS4 PDCD11 VARS1 PSMC5 CDT1 HSPE1 NFS1 GARS1 XRCC6 HSPA5 ST20-MTHFS CDK9
SNRNP25 CTCF RPL37A NOP16 MDN1 TBC1D3B RAB6A MCM6 MED17 ZNF207 GTF2A2 PPAT FCF1 GAPDH FDPS IK PPP1R8 UBE2I NOP56 AFG3L2 GTPBP4 USP36 PFAS RBM19 CRCP
WDR75 BORA SNRPC AFG2B PSMD2 RIC1 TRRAP SON PPAN SF3A3 RPL27A NRDE2 NVL WDR12 LYRM4 MCM7 KIF23 CLP1 ZNHIT2 SYS1 SSRP1 PKM SRSF1 SAP18 WDR70
PFN1 BRIX1 NAA15 THOC7 VPS18 AHCY POTEG TRAPPC5 PMPCB HINFP WDR3 PHB1 RBBP4 SUPT16H SF3B2 RAD21 POLR1E VPS33A TAF6 MVK TOE1 RPN1 PHB2 NMD3 SPCS3
BYSL HNRNPL VIRMA DAD1 EPRS1 H2BC11 TINF2 SMC3 RPL15 CSNK2B RNMT BANF1 PSMD11 RPLP1 RPS14 RPS25 UBE2M RFC5 KRR1 CPSF4 SLC7A5 SRRM1 MED26 RPTOR NXF1
EIF3E FIP1L1 DMAP1 DNAJC9 RAC1 RPP40 SNAPC4 CCNK BANP ZNF830 POLR2F CDCA5 CDC37 RBM39 TRAPPC11 MED6 TICRR CRNKL1 SLC4A7 CCT5 UBE2L3 UBC CFLAR NUP160 NOP10
RBM28 MAD2L1 NSA2 EXOSC2 PSMG2 RPS5 COPS8 LETM1 EEF1A1 WDR73 RPS27A CRKL UBA52 ILF3 POLR3F GINS4 RAD51 PAXBP1 DHX33 DCTN5 EFL1 UTP20 NOL6 UBA2 GMPPB
TMA16 MCM3AP ALG2 TUBG1 AHCTF1 CDK11A RPL26 SGO1 MYH9 SNAPC2 PRPF4 USPL1 SYMPK ELP5 UPF1 RANGAP1 RRP1 WDR55 ALG14 CACTIN NRBP1 TOMM22 ZBTB11 HNRNPU COPS6
ZNF559 NDUFS5 SNAPC3 CYC1 RPS3 ZC3H18 DHFR YARS2 ADAR PABPN1 NLE1 MED7 SPDYE1 IARS2 PAICS RPS23 INCENP RBBP5 DDX42 CPSF3 EXOSC6 PES1 TBCD HNRNPM JAZF1
CYCS SNF8 EBNA1BP2 FOSL1 PRMT5 AURKA MARS1 TOP3A DHODH ABCF1 MAT2A PSMD12 TIMM10 ELP3 ELAC2 DNAJB6 IPO7 UMPS SYF2 PIK3C3 IMPDH2 SRBD1 PLRG1 FARSA EIF2B1
LSM3 PFDN6 PPA1 LSM5 HSPE1-MOB4 KLHL11 CCT6A PPP1R10 ELP6 GPS1 PELO RPL36 RPS12 EIF3D TRIAP1 NOP9 RMP64 SNRNP27 PLK4 NMT1 CCNA2 EXOSC4 TBCB POLR1H SKA3
TYMS VPS4A RAD17 KIN NFYC KRABD5 STX5 CENATAC CMPK1 PAK1IP1 WDR77 LRRC37A3 TOP1 NCKAP1 DCTN6 ORC6 RPL17-C18orf32 SART3 EXOSC5 POLR3E PAM16 RPP14 ZMAT5 ILF2 PSMD8
AQP7 TAF5 ZSCAN20 SNRPD3 UTP3 LSM8 PSMC4 TTK TSG101 PYROXD1 UBR4 USP8 HYPK METTL14 CHCHD1 GTF2E1 SNIP1 SUPV3L1 SMG1 CHMP5 EXOSC10 CIAO1 SKP1 COPS4 AGAP6
CAD UTP18 NOC4L INTS1 DNM1L INTS7 ACTR8 DDX24 PSMG3 NDE1 THOC1 UBE2N RABIF SMARCB1 LARS1 FBXO5 SRP14 SF3B6 RPL38 CAP1 SRP72 LSM4 PPP4C UBAP1 RPS15
CDIPT TUBA1C RARS1 ZC3H8 GJA3 ARGLU1 NAT10 SEC61G NCAPG2 RPL23A SRP68 TOMM40 MET POLA2 HAUS6 PREB SNUPN RFT1 TOPBP1 GALP ELP1 GRPEL1 ATP6V1C1 UPF2 HMGN2
NCAPD3 CDC6 DDX20 PRPF3 CUL1 TBL3 PMF1 EIF5A FGF10 VMA22 ZBTB35 MVD ACTB PPP1R11 VPS51 GINS3 GNL3 ALG1 MRPL21 SMC4 NHLRC2 SCAP CHCHD4 PAF1 ANAPC10
CLSPN IPO11 ELOC SNRPB2 NOB1 BMS1 DIS3 PRPF40A MIS18BP1 ANAPC1 DDOST CDC73 NBPF3 THOC5 ATR CEBPZ GOLGA6A PPIL4 EMC3 PPP1R2 ATP6V1H RBMXL1 HSPD1 SMARCE1 TMED8
MRTO4 RIOK1 TAF2 KAT8 THOC3 RRN3 LSG1 SMN2 MED18 PTPA POLR1F STIL MNAT1 UQCRH CWC27 MCM3 FAF2 EEF2KMT RCL1 UFM1 PPP1R7 PI4KA PSME1 XRN2 SPRTN
H3C13 ZNF217 MYBL2 UFD1 SENP6 HGS EIF4G1 EPOP RPAP2 PSMC2 SUGP1 TAF7 OGDH CDC40 GART MAU2 TLN1 ANKRD20A2P PTPN11 UROD RPP30 EIF4E DDX6 DHPS INTS5
SART1 OR1J1 KRT10 HIRA GTF2H4 TUBGCP4 TERF2 DDX51 EPN3 CEP131 NBEAL1 RPS3A PWP1 ACTR2 KLF5 TBCC ARF1 KRT18 GAB1 NHP2 SDHB CNOT9 DDX18 KRI1 RUMY2
NUP88 PDAP1 COPS2 SMG5 CDC42 RBM17 NOP53 CSNK1A1 ERCC2 NUCB1 AFG2A DPH3 TADA1 TUBGCP3 STRN MED28 RPL30 RHEB PSMG1 NUP214 ATP5F1B SCFD1 MRPL39 HAMP MRPS21
TAF8 GFPT1 CCAR1 CINP EIF5B SRSF10 LCE1C RRP15 TRAIP KLC2 GEMIN4 RFC4 WDR48 FNTB INTS14 MRPL12 NGDN IPPK MRPL33 NOTCH2NLA TCOF1 POLR3C ZNG1B STXBP3 URM1
DNAAF10 JUNB EMC7 ZNF492 SLC1A5 RBX1 ICE2 NOP14 TIPIN CCNH ADSS2 EIF4G2 EFR3A OIP5 PPP2R3C SHQ1 POLD2 RPL6 PSMD3 H2BC4 EIF6 TBCA FAM25G GBF1 CUL3
PFDN1 DICER1 TGS1 NDOR1 SEM1 ATP6V1D METTL3 RPS2 DDX23 CPSF6 MPHOSPH10 UXS1 CHGA RAB7A NFYB RNF14 CIAO2B CSTF1 PDE4DIP UTP11 CMTR1 PCYT1A RPL36AL SGF29 EEF1G
CENPT OR5K2 ENO1 GTF2E2 TARS2 RPSA SLC35B1 NPEPPS EIF3F MED20 NOL11 GSDMA MYBBP1A TPR TEX10 TMED7 TKT EXOC3 YJU2B FPGS EP400 DCTN2 MEN1 WNK1 TAMM41
TCF7L2 GTF3A ZNF382 SRSF11 OR2M3 ST20 ARMC7 ZFP90 H2BC14 MRPS23 RTCB RPL28 XPO5 ZNF254 ETFB TEAD1 MRPL57 CNOT1 ATP5F1D SPTSSA OR2T3 CFL1 RPAP3 YAE1 RMI1
POLR3D POGZ CYFIP1 WTAP GGTLC2 TXNL4B AHCYL1 EIF3M MED10 ORC1 TPP2 PPIL2 HAUS4 PCF11 FAM86B1 MIS12 H2BC13 PPARGC1B MAD2L2 RBAK-RBAKDN KIF14 BCLAF1 CCNL1 CCNB1 HAUS8
U2SURP HMGCR MOCS3 BRF1 NUP62 KCNC3 MARS2 SDHC ABT1 UQCRFS1 GOSR2 EWSR1 RIOK2 INTS2 TUBGCP5 RCC1L VPS13D PCGF2 ESF1 729574 DDX19B RPF1 EIF2B4 MRPL4 EXOC5
BOP1 MRPL18 NELFB PPY KRT31 MRPL45 JUP TUBB8 GAK TRAF2 PPP1CA NOL12 UQCRC2 SCD ARRB1 PHAX DCTN3 NCAPH2 PDCD2 ACTR6 KRTAP9-8 CUL2 HAUS3 NUDC GRWD1
INTS8 CFD XRCC5 NUP98 SPCS2 GRHL2 PC SLC7A1 PPAN-P2RY11 ZNHIT3 NDUFB3 SPDL1 NDUFA11 MRPL49 COQ4 LTV1 MOG PGS1 RPE PSD4 NXT1 ACTR10 TTI2 BCAR1 DDX5
ATIC VARS2 TADA3 H2AC12 NDUFS1 NAE1 KCMF1 MARCHF5 MZT1 DHX9 TGFBRAP1 SDHD CIAPIN1 MRPL10 RRP7A SDC1 OR1E2 RCOR1 HSPA13 COX7C RTF2 ELP2 OR1D2 ZNF317 POP1
NOM1 COX6C TPT1 SURF6 DR1 KRTAP5-7 PARD6B EXOC4 TRMT5 RPL34 BRAT1 BCL2L1 TFDP1 RPS27 GTF3C2 DOHH MRPL43 SDHA H2BC6 BTF3L4 SRP9 UBA5 KRTAP9-4 IFT70A MRPS14
TTC1 MRPL41 MYADM H2AC20 ANAPC13 SYT1 METAP2 STX18 ANLN EXOSC7 NDUFA8 NUP107 DHX36 TSEN54 KANSL3 URB2 DDX27 MRPS5 OTOP1 TTI1 FMC1-LUC7L2 NPAT NAA35 ABCG1 INS
HJURP APC RNF4 TTC4 ZNF407 MED23 MED29 GET3 OR7D4 SCAF1 MYO1H WDHD1 TAF12 FBXO47 PHF12 PIP5K1A FNTA TIMM44 STRAP MRPL15 CTNNBL1 MRPS11 MAGOHB ANAPC5 TICAM2
ATF4 MRPS12 POLG2 TMEM184A HLA-C C19orf53 DPY19L2 SRSF6 WBP1L NAMPT HNF1B MRPL16 GTF2A1 CHMP1A TSEN2 PPM1E RBBP6 SLC39A5 MRPL27 NSMCE3 CHMP4B COG3 SDAD1 PDCD6 ATP5ME
YPEL5 TAF6L PGAM1 KTI12 MRPL34 RGP1 ZMYND8 GTF2H2C NUCLEOLIN EXOC7 NOL8 CCDC174 FAM32A STRIP1 NUP155 YBX1 OR1J4 STX4 SLC7A8 BRK1 WDR36 ZNF442 CENPC CCDC59 DLST
MTPAP CNOT2 ROMO1 H3-3A NDUFB9 SRFBP1 IFITM2 SMG6 RTTN RAD52 ACACA MRPL9 OR8D1 MRPL38 CEP43 PNN ESS2 ZFP69B SEC16A PPP4R2 GTF2H1 TADA2B NUBP1 TMEM258 SUMO2
RBM42 ARF6 OR4F4 ZNG1C STAMBP ATP6V0D1 NOPCHAP1 TAF5L ARPC4 PRKRA CEP192 ANKRD11 TMED2 ANKIB1 UQCRC1 BHMT2 DSCR4 DDX11 NUDT4 UTP6 FARS2 AGO2 NDUFB6 CCT7 FADD
IPO9 IRF2BP2 SPATA31A6 BTBD9 PTBP1 KAT5 PTCD3 UQCRB PLEKHG3 ZNF763 RBBP8 MED21 PYM1 CRIPTO GTF2F2 DYNLL1 PPP2R2A INTS15 ATRIP CXCL14 VMP1 TSSK4 AGAP5 TBL1XR1 NDUFS2
SARNP ERICH6B CHORDC1 VPS45 MRPS16 RBSN RFK CHLSN MRPL14 ZCCHC9 RGPD6 POLRMT GPR17 H2AC13 PLA2G10 HUS1 GEMIN6 ANKRD49 NOL7 IFITM3 NDUFAB1 RTF1 SLC25A3 THG1L PDCL
HOXD13 VMA12 SP2 MED19 PRORP AKIRIN2 EXOC8 BDP1 PRKRIP1 EIF3H DLG1 EMC1 MRPS6 ZNHIT6 NBPF11 MRPL53 IYD NDUFC2 DUSP14 ZNF236 NDUFA2 RNASEK SERBP1 EXOSC3 DDX19A
FASN CENPA EIF2B5 RANBP2 SEH1L RBM33 WSCD2 RBM48 SYNRG UBA3 TP53RK AIDA ACIN1 ANKRD52 COX5B VPS52 SETD2 LIN9 PABPN1L WDR46 LRPPRC HARS2 ITGB7 DRAP1 MRPS24
YEATS2 MBTPS1 VPS39 KIFC2 TPI1 FTSJ3 MGAT1 LCMT1 RAB35 RAB11A TARDBP EIF1 TP53I3 CNN2 TRPV3 MTHFD1 TADA2A MKNK1 TOMM20 DNTTIP2 GOLGA8K DHFR2 UBXN4 DDTL EXOC1
PPP1CB RARS2 YEATS4 LRRC37B EGLN2 PISD NAPG MRPL24 IGSF5 LSM10 SUGT1 MRPL2 CYB5R4 TOR2A LURAP1L TELO2 AAMP HAPLN2 RPS21 NOC2L SMARCA5 NKAPD1 WDR25 DHX16 SLC12A7
EXOSC9 ALG1L1P H2BC17 TEAD3 UTP25 TRMT10C EAF1 COX17 SLC2A1 DCLRE1B LENG8 SAMM50 POMP SNRNP40 ATXN7L3 PARS2 UTP23 SOX9 CDC26 C9orf78 MINDY2 LARS2 TIMM13 CTU2 NCAPD2
TIMM9 GGNBP2 LAMTOR2 RASA4 COX10 ISG20L2 NFRKB OLFML3 SRPRA KRTAP9-9 PPIAL4G LAMTOR4 FKBP3 OR8K1 CDK6 GCN1 ASB4 ALYREF MAX TRIP6 ARF4 MICOS10 H2AC4 OR6F1 MRPL36
LSM11 MLST8 RPN2 UBE2C GTF2H2 MRPL28 DNAJC21 THAP1 PPME1 CPNE7 PLEC GTF2H3 NDUFB4 OR2A1 ARL5C CDH1 MARK2 DDX39B FOXD4L6 TAF1A SETD1A NUP35 SUPT20H PDPK1 SLC25A10
DBF4 PPRC1 DNAJC8 LINC03124 HECTD1 GOLGA8R NDUFA10 CCNC MRPL37 MED25 NDUFB10 FCHO2 NDUFB2 INTS10 CENPH ERVW-1 SLC35G6 MED24 METAP1 SRP19 EIF1B HCRTR1 CWC25 MRPS10 MRPL35
PROSER1 ZNF574 CPOX UQCR10 QRSL1 MED16 MMS19 SLC3A2 MED27 ACHE SKIC8 TEDC1 SDHAF2 SLC38A7 CCDC144A GFM1 WDR1 TUBB4B SRRT NASP PMVK SOD2 RPS7 CRLS1 NUMA1
TPRKB TFB2M ARHGEF7 MAGOH ARID3A PI4KB TIMM29 SPTLC2 TIPRL OR7A10 TFAM MRPL55 NDUFS8 FOXC2 EXOC2 PTPN1 ANAPC15 KEAP1 CCDC86 RAD51C VPS35 AMD1 SLC25A19 HAO2 NCAPH
YTHDC1 TBC1D28 EIF3J RPL7L1 PPIL1 BCAS2 TMEM130 CERT1 TAF10 CENPL NOS1AP NUP153 RGPD4 OR11H1 H2AC18 GOLGA8N NPHS1 MRPL54 PSMB5 PER2 H2AC6 PGM3 TUBA1A BTF3 OR4N2
RNF20 KRAS NDUFB7 ILK CASQ1 UPF3A MRPS25 TSFM CLASRP ARHGAP23 ZBTB7A PLEKHN1 TGFB1I1 BCS1L MRPL20 LRWD1 CTR9 DIMT1 ZRANB2 GYS1 EIF4B GSDMB INTS13 LSP1 MRPS35
NPB GPR61 FEN1 COX5A RAD51D MRPL46 FECH SMNDC1 MST1 ZNF284 KANSL1 CTU1 ARID2 TUBB3 COX19 GABPA TAF1B TBC1D3F TBCE AARS2 PNPT1 GEMIN7 CDK2 KRTAP4-2 ATXN10
KRT13 RSRC2 NSMCE1 USP39 ICE1 GLE1 TTC7A ISCA2 ATP5F1C METTL17 ZC3H13 TERF1 H2BC3 GNB2 SSBP1 ZNF468 SARS2 GLRX5 SRCAP NUBP2 ATP5F1E LIN52 OR2T29 WWTR1 MBLAC1
XRN1 MAEA NSL1 JMJD6 MFN2 MRPL32 NDUFV2 ARGFX ZKSCAN5 RNF5 IDI2 CFAP20 LRCH4 KRT19 NOLC1 WDR24 TNNT1 AURKAIP1 NAA20 MRPS27 CSTF3 NCOA4 ATP5PB ZBTB4 DENR
EIPR1 TUSC3 VPS8 ZC3H10 DEK COG2 TFIP11 ATP5F1A BUB1

Screen: Cell-essential genes in OE33
To identify gene hits at an FDR < 0.05, ORCS estimated FDRs for the CERES Avana dataset using customized gold-standard positive and negative sets of genes. The custom positive set included genes essential in at least 90% of cell lines in both the CERES Avana dataset (PMID:29083409) and the 10 lines included in Bertomeu et al. (PMID:29038160). The custom negative set included genes essential in zero cell lines from one of the two datasets and in <=10% of the other dataset.
Cells: OE33 (Esophageal Cancer Cell Line)
Setup: Timecourse, 21 Days
Phenotype: cell proliferation
